WWC1
Homo sapiens, CM4AI KOLF21J CRISPRi Gene Perturbation Atlas, Harmonizome

Up-regulated genes (194):
CCR3, FOXD1, FAM227A, CCNO, TC2N, NOD1, AGR3, TBX20, EVPLL, TMEM31, KIF12, MUC17, MINDY4, NARS1, REN, FAM114A1, KDM4B, FOXS1, GARS1, TECTB, ODF1, LRRC32, UMOD, TMPRSS12, PHLDB1,
IL21R, SPAG9, IGF2, ZNF275, C2orf66, SCGB1D2, LRRC61, IRAG2, HES7, NEFH, CLEC9A, NDUFS7, WNT7A, STMN4, TYRP1, RS1, ISM2, VPS72, LMBRD1, S100G, CEP295, LEO1, TMPRSS13, ARID3C, CXCR6,
ALDOA, CCDC144A, KDF1, JAK3, ADGRF5, LRRC71, MROH2A, KPNA2, APOBEC1, CD8A, CIMIP2C, OR6B1, PIGR, GSC2, ANKRD34A, PLA2G4B, TREM2, HTR3B, TSPAN32, WFDC6, POTEI, GLIPR1L1, LIPC, TMEM82, FOLR1,
ALPG, GAS2L2, LONP1, TCIM, TMIGD2, NYX, FIGN, AMER3, TMEM121, PRKAR2B, SMIM22, TMEM248, MR1, TLR6, TMEM235, SMR3B, SYT15, HMX3, SCML4, ADTRP, SPACA5B, PLPP4, HTR1B, CEACAM5, CD244,
ANXA2R, IL16, OASL, MS4A8, MYLK2, C18orf63, TAS2R5, ALLC, SLC6A7, C12orf71, OTUD6A, EBF2, STRC, THY1, SH3TC1, GOLGA8M, MTCP1, IL18, SYNGR4, PAX6, CANT1, SLC1A7, CHCT1, KASH5, ARHGDIB,
RASGRF1, CEACAM20, SLC6A18, CD3D, OCM, RPL15, EFR3A, TBXT, PRR18, NLGN1, WDR24, CCL5, GRID2, ERICH6B, POU4F1, HRCT1, WNT2, OR4D9, EIF2S3B, FZD9, OR14A2, GH1, LTB4R2, CYP2D6, PLCH2,
EPM2AIP1, WDR45B, SPATA31A6, ZC3H12D, SPDYC, BMP5, LY6K, EGR4, CCDC83, NHLH1, EIF2B3, CD300LG, NPPB, LOC124909439, LRRIQ4, RBSN, SPRR2D, NUCKS1, ZNF705A, MUC4, SNAI2, SLC11A1, CLEC14A, LHX5, MICAL1,
ERICH4, CEACAM21, TREML1, LTBP2, CLDN34, SEZ6L, VAV1, SLC30A2, NTSR2, DEFB131B, SLITRK1, LHFPL7, CYSLTR1, NALCN, CYLC1, IRX1, PYHIN1, RHBDF2, HTR3C
